Gene set: Volasertib
Species: Homo sapiens
Database: Enrichr library Proteomics Drug Atlas 2023
Set type: proteins whose abundance changes after treatment with a compound
Resource: https://www.nature.com/articles/s41587-022-01539-0

Up-regulated or higher (148):
- CA8 (carbonic anhydrase 8 (inactive))
- MFGE8 (milk fat globule EGF and factor V/VIII domain containing)
- TNFRSF10B (TNF receptor superfamily member 10b)
- CDKN1A (cyclin dependent kinase inhibitor 1A)
- LDLR (low density lipoprotein receptor)
- L1CAM (L1 cell adhesion molecule)
- TAX1BP1 (Tax1 binding protein 1)
- TNFSF9 (TNF superfamily member 9)
- SQLE (squalene epoxidase)
- CLU (clusterin)
- ZFYVE1 (zinc finger FYVE-type containing 1)
- GRN (granulin precursor)
- PTTG1IP (PTTG1 interacting protein)
- TACC3 (transforming acidic coiled-coil containing protein 3)
- LPIN1 (lipin 1)
- TNFRSF12A (TNF receptor superfamily member 12A)
- LOXL2 (lysyl oxidase like 2)
- SQSTM1 (sequestosome 1)
- OPTN (optineurin)
- NDFIP1 (Nedd4 family interacting protein 1)
- HELZ2 (helicase with zinc finger 2)
- DGAT1 (diacylglycerol O-acyltransferase 1)
- RETSAT (retinol saturase)
- SORBS1 (sorbin and SH3 domain containing 1)
- SPDL1 (spindle apparatus coiled-coil protein 1)
- SC5D (sterol-C5-desaturase)
- DLGAP5 (DLG associated protein 5)
- CDCA2 (cell division cycle associated 2)
- SDCBP (syndecan binding protein)
- ASPM (assembly factor for spindle microtubules)
- CKAP2 (cytoskeleton associated protein 2)
- MYORG (myogenesis regulating glycosidase)
- ANLN (anillin, actin binding protein)
- TCP11L2 (t-complex 11 like 2)
- SACK1D (scaffolding CK1 anchoring protein D)
- CDCA8 (cell division cycle associated 8)
- MAP2 (microtubule associated protein 2)
- APOE (apolipoprotein E)
- CENPF (centromere protein F)
- HSD17B7 (hydroxysteroid 17-beta dehydrogenase 7)
- CCNB1 (cyclin B1)
- GINM1 (glycosylated integral membrane protein 1)
- SGO2 (shugoshin 2)
- TNFRSF21 (TNF receptor superfamily member 21)
- FGFR4 (fibroblast growth factor receptor 4)
- MTHFR (methylenetetrahydrofolate reductase)
- ABCB1 (ATP binding cassette subfamily B member 1)
- APLP2 (amyloid beta precursor like protein 2)
- PTPRS (protein tyrosine phosphatase receptor type S)
- PRC1 (protein regulator of cytokinesis 1)
- SGMS2 (sphingomyelin synthase 2)
- DCXR (dicarbonyl and L-xylulose reductase)
- AURKB (aurora kinase B)
- IDI1 (isopentenyl-diphosphate delta isomerase 1)
- SLC49A4 (solute carrier family 49 member 4)
- NUDT18 (nudix hydrolase 18)
- PAH (phenylalanine hydroxylase)
- TSPAN3 (tetraspanin 3)
- BDP1 (BDP1 general transcription factor IIIB subunit)
- SERPINI1 (serpin family I member 1)
- HMMR (hyaluronan mediated motility receptor)
- MVK (mevalonate kinase)
- CALCOCO2 (calcium binding and coiled-coil domain 2)
- DGKQ (diacylglycerol kinase theta)
- TK1 (thymidine kinase 1)
- DUSP14 (dual specificity phosphatase 14)
- RNF149 (ring finger protein 149)
- TST (thiosulfate sulfurtransferase)
- HMGCR (3-hydroxy-3-methylglutaryl-CoA reductase)
- ANGPTL4 (angiopoietin like 4)
- DHRS2 (dehydrogenase/reductase 2)
- SLC9A1 (solute carrier family 9 member A1)
- KIF2C (kinesin family member 2C)
- LAPTM4A (lysosomal protein transmembrane 4 alpha)
- RHOB (ras homolog family member B)
- SMTN (smoothelin)
- TPX2 (TPX2 microtubule nucleation factor)
- OSGIN1 (oxidative stress induced growth inhibitor 1)
- VWA5B2 (von Willebrand factor A domain containing 5B2)
- IFNGR1 (interferon gamma receptor 1)
- SPINT2 (serine peptidase inhibitor, Kunitz type 2)
- PPL (periplakin)
- LRP10 (LDL receptor related protein 10)
- CTSV (cathepsin V)
- CD63 (CD63 molecule)
- TMEM248 (transmembrane protein 248)
- LSS (lanosterol synthase)
- NUSAP1 (nucleolar and spindle associated protein 1)
- TUFT1 (tuftelin 1)
- TPRN (taperin)
- INCENP (inner centromere protein)
- UBE2S (ubiquitin conjugating enzyme E2 S)
- UNC5B (unc-5 netrin receptor B)
- SARAF (store-operated calcium entry associated regulatory factor)
- UGCG (UDP-glucose ceramide glucosyltransferase)
- TIMP1 (TIMP metallopeptidase inhibitor 1)
- KIF11 (kinesin family member 11)
- ABHD3 (abhydrolase domain containing 3, phospholipase)
- PLD1 (phospholipase D1)
- GTSE1 (G2 and S-phase expressed 1)
- EPHB3 (EPH receptor B3)
- PSAP (prosaposin)
- MAP1LC3B2 (microtubule associated protein 1 light chain 3 beta 2)
- CD81 (CD81 molecule)
- SGSH (N-sulfoglucosamine sulfohydrolase)
- ABLIM2 (actin binding LIM protein family member 2)
- NBR1 (NBR1 autophagy cargo receptor)
- CLIC3 (CLIC family member 3)
- BIRC5 (baculoviral IAP repeat containing 5)
- CDC20 (cell division cycle 20)
- NEU1 (neuraminidase 1)
- ASTE1 (asteroid structure-specific endonuclease 1)
- BUB1 (BUB1 mitotic checkpoint serine/threonine kinase)
- VASN (vasorin)
- APP (amyloid beta precursor protein)
- TMEM59 (transmembrane protein 59)
- IRF7 (interferon regulatory factor 7)
- PCDH1 (protocadherin 1)
- GAS2L3 (growth arrest specific 2 like 3)
- AURKA (aurora kinase A)
- SLC45A4 (solute carrier family 45 member 4)
- TMBIM6 (transmembrane BAX inhibitor motif containing 6)
- ZER1 (zyg-11 related cell cycle regulator)
- SLC26A6 (solute carrier family 26 member 6)
- KIF20A (kinesin family member 20A)
- ITM2B (integral membrane protein 2B)
- MSMO1 (methylsterol monooxygenase 1)
- CKS2 (CDC28 protein kinase regulatory subunit 2)
- STK17B (serine/threonine kinase 17b)
- ITM2C (integral membrane protein 2C)
- PCSK9 (proprotein convertase subtilisin/kexin type 9)
- NDFIP2 (Nedd4 family interacting protein 2)
- CKAP2L (cytoskeleton associated protein 2L)
- OSMR (oncostatin M receptor)
- PEG10 (paternally expressed 10)
- SLFN5 (schlafen family member 5)
- PLD3 (phospholipase D family member 3)
- TM7SF2 (transmembrane 7 superfamily member 2)
- TNFRSF10D (TNF receptor superfamily member 10d)
- THEMIS2 (thymocyte selection associated family member 2)
- HS6ST1 (heparan sulfate 6-O-sulfotransferase 1)
- EPPK1 (epiplakin 1)
- STARD4 (StAR related lipid transfer domain containing 4)
- EFNB2 (ephrin B2)
- DAAM1 (dishevelled associated activator of morphogenesis 1)
- APOB (apolipoprotein B)
- NCOA4 (nuclear receptor coactivator 4)
- FDFT1 (farnesyl-diphosphate farnesyltransferase 1)

Down-regulated or lower (147):
- DUSP5 (dual specificity phosphatase 5)
- TRAF5 (TNF receptor associated factor 5)
- MACC1 (MET transcriptional regulator MACC1)
- ZNF580 (zinc finger protein 580)
- AEN (apoptosis enhancing nuclease)
- HELLS (helicase, lymphoid specific)
- RMI2 (RecQ mediated genome instability 2)
- PLAUR (plasminogen activator, urokinase receptor)
- WDR76 (WD repeat domain 76)
- DEDD (death effector domain containing)
- TCF12 (transcription factor 12)
- HES1 (hes family bHLH transcription factor 1)
- FUCA2 (alpha-L-fucosidase 2)
- DUSP4 (dual specificity phosphatase 4)
- ZNF337 (zinc finger protein 337)
- TYW2 (tRNA wybutosine-synthesizing protein 2)
- HOXB4 (homeobox B4)
- ZMYND19 (zinc finger MYND-type containing 19)
- FAM3C (FAM3 metabolism regulating signaling molecule C)
- RAP1GAP (RAP1 GTPase activating protein)
- AKAP12 (A-kinase anchoring protein 12)
- IRX4 (iroquois homeobox 4)
- NR1H2 (nuclear receptor subfamily 1 group H member 2)
- UHMK1 (U2AF homology motif kinase 1)
- SINHCAF (SIN3-HDAC complex associated factor)
- TPGS1 (tubulin polyglutamylase complex subunit 1)
- CDCA7 (cell division cycle associated 7)
- TFPI (tissue factor pathway inhibitor)
- PLD6 (phospholipase D family member 6)
- PHF13 (PHD finger protein 13)
- MLPH (melanophilin)
- SCARA3 (scavenger receptor class A member 3)
- WSB2 (WD repeat and SOCS box containing 2)
- SYTL3 (synaptotagmin like 3)
- NHSL3 (NHS like 3)
- HOXB8 (homeobox B8)
- ZFP36L1 (ZFP36 like 1 zinc finger CCCH-type)
- TCF3 (transcription factor 3)
- PTPRB (protein tyrosine phosphatase receptor type B)
- UNG (uracil DNA glycosylase)
- TNS4 (tensin 4)
- MYC (MYC proto-oncogene, bHLH transcription factor)
- TFAP4 (transcription factor AP-4)
- ZNF618 (zinc finger protein 618)
- HOXB9 (homeobox B9)
- N4BP2L2 (NEDD4 binding protein 2 like 2)
- PDE4B (phosphodiesterase 4B)
- RCHY1 (ring finger and CHY zinc finger domain containing 1)
- ID1 (inhibitor of DNA binding 1)
- SECISBP2 (SECIS binding protein 2)
- GPAT2 (glycerol-3-phosphate acyltransferase 2, mitochondrial)
- RIBC2 (RIB43A domain with coiled-coils 2)
- ERRFI1 (ERBB receptor feedback inhibitor 1)
- EHF (ETS homologous factor)
- SULF2 (sulfatase 2)
- MMACHC (metabolism of cobalamin associated C)
- ANKRD36 (ankyrin repeat domain 36)
- NABP1 (nucleic acid binding protein 1)
- ZNF142 (zinc finger protein 142)
- ZNF444 (zinc finger protein 444)
- SOCS2 (suppressor of cytokine signaling 2)
- THAP4 (THAP domain containing 4)
- CLN5 (CLN5 lysosomal BMP synthase)
- ZFP36L2 (ZFP36 like 2 zinc finger CCCH-type)
- RAD51AP1 (RAD51 associated protein 1)
- THAP1 (THAP domain containing 1)
- ZGRF1 (zinc finger GRF-type containing 1)
- CCDC59 (coiled-coil domain containing 59)
- JADE2 (jade family PHD finger 2)
- MYBL2 (MYB proto-oncogene like 2)
- NR1D1 (nuclear receptor subfamily 1 group D member 1)
- SEMA4G (semaphorin 4G)
- SOCS6 (suppressor of cytokine signaling 6)
- ZNF317 (zinc finger protein 317)
- RPGR (retinitis pigmentosa GTPase regulator)
- CEP72 (centrosomal protein 72)
- AMD1 (adenosylmethionine decarboxylase 1)
- KLF10 (KLF transcription factor 10)
- TRIB1 (tribbles pseudokinase 1)
- RAI1 (retinoic acid induced 1)
- COA4 (cytochrome c oxidase assembly factor 4 homolog)
- SLC25A28 (solute carrier family 25 member 28)
- M1AP (meiosis 1 associated protein)
- CCDC9B (coiled-coil domain containing 9B)
- E2F8 (E2F transcription factor 8)
- CFAP97 (cilia and flagella associated protein 97)
- EPN3 (epsin 3)
- CCDC57 (coiled-coil domain containing 57)
- QKI (QKI, KH domain containing RNA binding)
- KDM6B (lysine demethylase 6B)
- DCLRE1A (DNA cross-link repair 1A)
- CAMKK1 (calcium/calmodulin dependent protein kinase kinase 1)
- ELF3 (E74 like ETS transcription factor 3)
- TMUB2 (transmembrane and ubiquitin like domain containing 2)
- UBXN8 (UBX domain protein 8)
- RBL2 (RB transcriptional corepressor like 2)
- CARD10 (caspase recruitment domain family member 10)
- HMBOX1 (homeobox containing 1)
- FBXL3 (F-box and leucine rich repeat protein 3)
- CCDC170 (coiled-coil domain containing 170)
- ODC1 (ornithine decarboxylase 1)
- ESCO2 (establishment of sister chromatid cohesion N-acetyltransferase 2)
- AEBP2 (AE binding protein 2)
- KRT222 (keratin 222)
- RREB1 (ras responsive element binding protein 1)
- CC2D2A (coiled-coil and C2 domain containing 2A)
- CCNE1 (cyclin E1)
- L3MBTL3 (L3MBTL histone methyl-lysine binding protein 3)
- MGA (MAX dimerization protein MGA)
- RGL2 (ral guanine nucleotide dissociation stimulator like 2)
- PRELID1 (PRELI domain containing 1)
- ZC3H3 (zinc finger CCCH-type containing 3)
- CCNE2 (cyclin E2)
- PPRC1 (PPARG related coactivator 1)
- HOXB7 (homeobox B7)
- KIFC3 (kinesin family member C3)
- CBX6 (chromobox 6)
- ZNF114 (zinc finger protein 114)
- DDX56 (DEAD-box helicase 56)
- PRELID3B (PRELI domain containing 3B)
- RHOBTB3 (Rho related BTB domain containing 3)
- RBM41 (RNA binding motif protein 41)
- KLF16 (KLF transcription factor 16)
- NEK3 (NIMA related kinase 3)
- H3C1 (H3 clustered histone 1)
- PHLDA1 (pleckstrin homology like domain family A member 1)
- CDC42EP1 (CDC42 effector protein 1)
- ZNF507 (zinc finger protein 507)
- CTSZ (cathepsin Z)
- KLF4 (KLF transcription factor 4)
- CYP24A1 (cytochrome P450 family 24 subfamily A member 1)
- PLIN2 (perilipin 2)
- ZNF770 (zinc finger protein 770)
- ZNF22 (zinc finger protein 22)
- KMT5B (lysine methyltransferase 5B)
- TIGD5 (tigger transposable element derived 5)
- DHRS3 (dehydrogenase/reductase 3)
- RARG (retinoic acid receptor gamma)
- EREG (epiregulin)
- ZNF768 (zinc finger protein 768)
- CXXC5 (CXXC finger protein 5)
- CHST3 (carbohydrate sulfotransferase 3)
- PITX1 (paired like homeodomain 1)
- TNS2 (tensin 2)
- MYH7B (myosin heavy chain 7B)
- NAV2 (neuron navigator 2)
- KLF5 (KLF transcription factor 5)
